Organism: Homo sapiens
Source: Enrichr library Old CMAP
Set type: genes differentially expressed after treatment with a drug or compound
Resource: http://www.broadinstitute.org/cmap/

Up-regulated or higher (100):
- TRMT44 (tRNA methyltransferase 44 homolog)
- HEG1 (heart development protein with EGF like domains 1)
- UNC13A (unc-13 homolog A)
- CACYBP (calcyclin binding protein)
- MAP4K1 (mitogen-activated protein kinase kinase kinase kinase 1)
- MAX (MYC associated transcriptional regulator X)
- SIRPB1 (signal regulatory protein beta 1)
- PAFAH2 (platelet activating factor acetylhydrolase 2)
- HIGD2A (HIG1 hypoxia inducible domain family member 2A)
- EFNA4 (ephrin A4)
- DSCAM (DS cell adhesion molecule)
- WNT1 (Wnt family member 1)
- GRIP2 (glutamate receptor interacting protein 2)
- ERBB2 (erb-b2 receptor tyrosine kinase 2)
- RUNX2 (RUNX family transcription factor 2)
- KHDRBS2 (KH RNA binding domain containing, signal transduction associated 2)
- PRO2964
- RGS12 (regulator of G protein signaling 12)
- ANKLE2 (ankyrin repeat and LEM domain containing 2)
- BIN1 (bridging integrator 1)
- NUDT18 (nudix hydrolase 18)
- DNAJA4 (DnaJ heat shock protein family (Hsp40) member A4)
- ELAVL3 (ELAV like RNA binding protein 3)
- DHRS12 (dehydrogenase/reductase 12)
- EPN2 (epsin 2)
- VWA1 (von Willebrand factor A domain containing 1)
- BUB1 (BUB1 mitotic checkpoint serine/threonine kinase)
- PCDHA5 (protocadherin alpha 5)
- B3GAT1 (beta-1,3-glucuronyltransferase 1)
- PRSS53 (serine protease 53)
- B3GALNT1 (beta-1,3-N-acetylgalactosaminyltransferase 1 (Globoside blood group))
- MTCP1 (mature T cell proliferation 1)
- GABBR2 (gamma-aminobutyric acid type B receptor subunit 2)
- LOC284244
- SPAG6 (sperm associated antigen 6)
- ACAN (aggrecan)
- RBMS3 (RNA binding motif single stranded interacting protein 3)
- GFER (growth factor, augmenter of liver regeneration)
- CUL7 (cullin 7)
- PYCR1 (pyrroline-5-carboxylate reductase 1)
- WSCD1 (WSC domain sialate O sulfotransferase 1)
- FLT1 (fms related receptor tyrosine kinase 1)
- ARHGAP26 (Rho GTPase activating protein 26)
- CHRNB2 (cholinergic receptor nicotinic beta 2 subunit)
- ACSS3 (acyl-CoA synthetase short chain family member 3)
- STARD5 (StAR related lipid transfer domain containing 5)
- LRRC23 (leucine rich repeat containing 23)
- HCN4 (hyperpolarization activated cyclic nucleotide gated potassium channel 4)
- AMACR (alpha-methylacyl-CoA racemase)
- DLG5 (discs large MAGUK scaffold protein 5)
- ARHGEF38 (Rho guanine nucleotide exchange factor 38)
- KYNU (kynureninase)
- SLC66A1 (solute carrier family 66 member 1)
- TRPV1 (transient receptor potential cation channel subfamily V member 1)
- HOXC8 (homeobox C8)
- ZMYND11 (zinc finger MYND-type containing 11)
- SMYD2 (SET and MYND domain containing 2)
- RIF1 (replication timing regulatory factor 1)
- MCAM (melanoma cell adhesion molecule)
- TNFAIP1 (TNF alpha induced protein 1)
- LINC02249 (long independently transcribed non-coding RNA 2249)
- FSTL3 (follistatin like 3)
- AREG (amphiregulin)
- ERICH1 (glutamate rich 1)
- TNFRSF9 (TNF receptor superfamily member 9)
- FOXD1 (forkhead box D1)
- SFRP4 (secreted frizzled related protein 4)
- SV2B (synaptic vesicle glycoprotein 2B)
- MUC1 (mucin 1, cell surface associated)
- LSM4 (LSM4 homolog, U6 small nuclear RNA and mRNA degradation associated)
- KIR2DL1 (killer cell immunoglobulin like receptor, two Ig domains and long cytoplasmic tail 1)
- CEP250 (centrosomal protein 250)
- KHSRP (KH-type splicing regulatory protein)
- KLK13 (kallikrein related peptidase 13)
- KIF25-AS1 (KIF25 antisense RNA 1)
- JAK3 (Janus kinase 3)
- APBB2 (amyloid beta precursor protein binding family B member 2)
- LEPR (leptin receptor)
- HGD (homogentisate 1,2-dioxygenase)
- RASGRP2 (RAS guanyl releasing protein 2)
- GPATCH4 (G-patch domain containing 4 (gene/pseudogene))
- CA5B (carbonic anhydrase 5B)
- HCRT (hypocretin neuropeptide precursor)
- EXPH5 (exophilin 5)
- SIDT2 (SID1 transmembrane family member 2)
- TNFRSF13B (TNF receptor superfamily member 13B)
- GNA11 (G protein subunit alpha 11)
- SYNJ2 (synaptojanin 2)
- ANKEF1 (ankyrin repeat and EF-hand domain containing 1)
- HSPB6 (heat shock protein family B (small) member 6)
- SLAMF7 (SLAM family member 7)
- DRC9 (dynein regulatory complex subunit 9)
- KLRA1P (killer cell lectin like receptor A1, pseudogene)
- FADS3 (fatty acid desaturase 3)
- HIPK3 (homeodomain interacting protein kinase 3)
- IFT54 (intraflagellar transport 54)
- SLC48A1 (solute carrier family 48 member 1)
- GPC1 (glypican 1)
- CCL22 (C-C motif chemokine ligand 22)
- RDH11 (retinol dehydrogenase 11)

Down-regulated or lower (100):
MARCHF2 MARCHF3 ACKR5 ALS2CL AQP9 ARG1 ATG10 BBC3 BGLAP CATSPERZ CBR3 CCDC134 CD180 CD3D CDK20 CDON CLCF1 CLEC4E CNNM1 CORT CPEB3 CRISPLD2 CYB5R2 DHRS3 DNAJC1
DNMBP EPHB6 ERAP2 EYA3 FBXL7 FGFBP1 FMOD GID4 GNL3LP1 GP6 GPC3 GPR21 GPX2 H1-6 H3C8 HSPB8 HTR1B IFNA17 IGLV1-44 IL12RB1 KATNIP KIAA0513 LINC01963 LOC390998 LTBP3
MAP3K7CL MAP6D1 MBL1P MBNL3 METTL2B MNX1 MREG MVD NKX3-2 NPFFR1 OPRPN OR2F1 OR7E47P PACC1 PDE12 PGBD5 PIGL PIGQ PLA2G1B PLA2G3 PLCD1 PLP1 PNOC PPM1E PPP4R3B
PRICKLE3 PRMT7 PRR7 RAB3A RBFOX1 REPS2 RTL8A SERPINI2 SOX12 SPACA9 TEX15 TFAP4 TIAM2 TM4SF20 TMEM140 TNFRSF8 TNNT1 TSC22D4 TSPAN13 TUBA3C TUBB2A WFDC2 ZNF552 ZNF580 ZNF695

Set: methanthelinium bromide-6137
